Gene list: CRCGN015_MCF10A.TP53.M_24H:F12
Species: Homo sapiens
Database: Harmonizome dataset Carcinogenome Chemical Perturbation Carcinogenicity Signatures
Description: cyclohexylamine.hcl 11.27 um perturbation at 24 h in MCF10A.TP53.M (Carcinogenome)
Set type: small molecule perturbation
Association: gene-small molecule perturbation associations by differential expression of gene following small molecule perturbation
Measurement: gene expression by L1000 assay

Increased expression (20):
STAP2, GNAI1, GPER1, SNX11, EDEM1, BTK, TBX2, ACAA1, RFX5, TP53I3, SF3B5, CRADD, HSD17B11, EPM2AIP1, CEP57, MTCH2, RPL14, TYK2, ATP5F1E, RMND1

Decreased expression (17):
- TES (testin LIM domain protein)
- HACD3 (3-hydroxyacyl-CoA dehydratase 3)
- SCYL3 (SCY1 like pseudokinase 3)
- CD44 (CD44 molecule (IN blood group))
- CCNB1 (cyclin B1)
- SGK1 (serum/glucocorticoid regulated kinase 1)
- ANXA2 (annexin A2)
- NGRN (neugrin, neurite outgrowth associated)
- CAV2 (caveolin 2)
- DSE (dermatan sulfate epimerase)
- IL20RA (interleukin 20 receptor subunit alpha)
- IL6 (interleukin 6)
- GSR (glutathione-disulfide reductase)
- SORBS3 (sorbin and SH3 domain containing 3)
- OLFM4 (olfactomedin 4)
- DUSP14 (dual specificity phosphatase 14)
- ZIC3 (Zic family zinc finger 3)
